Gene set: 14d DAPM
Species: Rattus norvegicus
Database: Enrichr library TG GATES 2020
Set type: genes differentially expressed in rat or human cells and tissues after a compound
Resource: https://toxico.nibiohn.go.jp/english/

Genes (2183):
Aadat, Aagab, Aard, Abat, Abca8, Abcc1, Abcc2, Abcc3, Abcc5, Abcc6, Abcc8, Abcc9, Abcd1, Abcg5, Abcg8, Abhd1, Abhd14a, Abhd2, Abi2, Ablim1, Ablim3, Abo, Abracl, Abtb3, Acacb,
Acadm, Acads, Acadsb, Acadvl, Acap3, Acat1, Dap, Acbd4, Acer3, Acmsd, Acot12, Acot4, Acot9, Acox3, Acp3, Acsf2, Acsl1, Actc1, Actg1, Actn1, Actr6, Acvrl1, Adam10, Adam6, Adam8,
Adam9, Adamts15, Adamts5, Adamts7, Adamts9, Adamtsl1, Adamtsl2, Adck5, Adcy5, Add3, Adgrf5, Adgrg1, Adgrg2, Adgrg6, Adgrl4, Adhfe1, Adipor2, Adnp2, Adprm, Adra1b, Adra1d, Adra2b, Adrb2, Adtrp, Aebp1,
Aebp2, Aff4, Afg1l, Afm, Afp, Aga, Aggf1, Agmat, Agmo, Agpat3, Agpat4, Agrn, Agtr1a, Agtrap, Agxt, Ahnak, Aida, Aif1l, Aig1, Ajuba, Ak2, Ak4, Akap12, Akap13, Akap8l,
Akr1b1, Akr1b15, Akr1b7, Akr1c1, Akr1c14, Akr1c3, Alad, Alas2, Aldh1a1, Aldh1a2, Aldh1a3, Aldh1a7, Aldh1l2, Aldh2, Aldh5a1, Aldh7a1, Aldoa, Alg13, Amacr, AMD2, Amdhd2, Amh, Amot, Amotl1, Amotl2,
Ampd3, Anapc10, Anapc2, Ang, Angptl3, Angptl4, Angptl6, Ank2, Ankrd1, Ankrd10, Ankrd44, Anks1a, Anks4b, Ano6, Ano7, Antxr2, Anxa1, Anxa2, Anxa4, Anxa5, Anxa7, Dao, Aoc1, Apaf1, Apba3, Apbb1ip,
Apela, Aplf, Aplnr, Apmap, Apoa4, Apoc2, Apol7a, Apol9a, Apom, Apon, App, Appl1, Aprt, Aqp1, Aqp4, Aqp7, Aqp8, Arap2, Arhgap11a, Arhgap17, Arhgap18, Arhgap27, Arhgap28, Arhgef16, Arhgef2,
Arhgef3, Arhgef37, Arid1b, Arid2, Arid5b, Arl10, Arl11, Arl13b, Arl4a, Arl4d, Arl6, Arln, Armc1, Armc10, Armc9, Armcx1, Armcx2, Armcx3, Armcx4, Arpc1b, Arpc3, Arpp19, Arrdc1, Arrdc3, Arrdc4,
Arsb, Arxes1, Asah1, Asah2, Asb1, Asb13, Asb5, Asns, Aspdh, Aspm, Aspn, Atat1, Atf4, Atf5, Atg16l2, Atg7, Atp1b1, Atp23, Atp2a2, Atp5if1, Atp6v1d, Atp6v1e1, Atp8b1, Atp9a, Atrn,
Atrnl1, Atxn7l1, Awat1, B3galnt1, B3gnt2, B4galnt1, B4galt5, B4galt6, Bag4, Bambi, Basp1, Bbox1, Bbs5, Bbs7, Bcam, Bcat2, Bckdha, Bcl10, Bcl2l11, Bcl7c, Bclaf3, Bdh1, Bdh2, Bdp1, Bend5,
Bex2, Bex3, Bex4, Bgn, Bhlhe22, Bhlhe41, Bicd2, Bik, Birc2, Bkgd, Blnk, Bmerb1, Bmf, Bmp2k, Bmp6, Bnip3, Boc, Bok, Brd1, Brd4, Brd8, Brix1, Bsg, Btbd3, Btg2,
Btg3, C10h1orf35, C11h3orf70, C13h1orf21, C18h18orf54, C19h1orf198, C1h19orf48, C1qb, C1qc, C1qtnf2, C1qtnf5, C1qtnf7, C2cd2, C2cd2l, C7h12orf75, C7h19orf25, C8g, C8h11orf65, Ca2, Ca3, Ca7, Cab39, Cab39l, Cabcoco1, Cabin1,
Cabp1, Cacna1f, Cacna1i, Calcb, Calcrl, Calml4, Camk2d, Cap1, Capg, Capn2, Capn5, Caprin1, Caprin2, Card10, Carmil1, Casp1, Casp12, Casp2, Cbfa2t2, CBM2, Cc2d2a, Ccdc120, Ccdc167, Ccdc34, Ccdc68,
Ccdc80, Ccdc88c, Ccdc90b, Cckbr, Ccl19, Ccl20, Ccl21, Ccl26, Ccn1, Ccn2, Ccn3, Ccng1, Ccni, Ccnl2, Ccno, Ccnyl1, Ccr1, Cd24, Cd276, Cd300a, Cd300c2, Cd302, Cd320, Cd33, Cd44,
Cd47, Cd48, Cd53, Cd63, Cd9, Cd99, Cdadc1, Cdc23, Cdc27, Cdc42ep1, Cdc42ep5, Cdc42se1, Cdc50b, Cdca7, Cdca8, Cdcp1, Cdh11, Cdh17, Cdh3, Cdip1, Cdk17, Cdk19, Cdk2ap2, Cdk5, Cdkl2,
Cdkn1c, Cdo1, Cdyl, Cdyl2, Ceacam1, Cebpd, Cebpz, Celf5, Cenpn, Cenpv, Cenpw, Cep120, Cep20, Cep70, Cers2, Cers6, Cert1, Ces1d, Cfap20, Cfd, Cfhr4, Cfl2, Cflar, CFM1, Cgn,
Cgrrf1, Ch25h, Chac2, Chchd6, Chd1l, Chdh, Chi3l1, Ckb, Chmp4c, Chpf, Chpt1, Chst14, Chsy1, Cic, Cidea, Cideb, Cinp, Cirbp, Cited2, Cited4, Cks2, Clcn3, Cldn10, Cldn14, Cldn25,
Cldn4, Cldn5, Cldn6, Clec10a, Clec11a, Clec12a, Clec2d2l2, Clec4a3, Clec7a, Clic1, Clic2, Clip2, Cln5, Cln6, Clpx, Clstn1, Cltrn, Clu, Cma1, Cmtm3, Cmya5, Cnksr3, Cnn2, Cnn3, Cnpl,
Cntfr, Cobll1, Col11a1, Col12a1, Col1a1, Col1a2, Col25a1, Col3a1, Col4a1, Col4a2, Col4a5, Col5a2, Col6a1, Col6a2, Col6a3, Col9a3, Colec11, Colec12, Comtd1, Coq10a, Coq9, Coro1a, Cotl1, Cox6b2, Cox7a2l,
Coxfa4l3, Cpa3, Cpne8, Cpox, Cpq, Cpsf6, Cpt1a, Cpt2, Cptp, Cpxm1, Cpxm2, Cpz, Cr1l, Crb3, Creb3, Crem, Crip1, Crispld2, Cry1, Cryab, Crybg2, Csf3r, Csnk1g3, Csrp2, Cstb,
Cstf3, Cstpp1, Ctbp2, Ctdspl, Ctdspl2, Ctf1, Cthrc1, Ctla2a, Ctnna1, Ctps1, Ctsb-ps, Ctsf, Ctsk, Ctsl, Cttn, Cttnbp2, Cttnbp2nl, Cux2, Cx3cl1, Cxadr, Cxcl1, Cxcl11, Cxcl12, Cxcl14, Cxcl16,
Cxcl6, Cxcr4, Cxhxorf38, Cyb561, Cyb561a3, Cyb5b, Cyba, Cyfip2, Cygb, Cyp1a1, Cyp1b1, Cyp26a1, Cyp26b1, Cyp2a1, Cyp2a2, Cyp2d3, Cyp2d4, Cyp2t1, Cyp39a1, Cyp3a18, Cyp3a2, Cyp3a9, Cyp4f1, Cyp4f4, Cyp4f5,
Cyp4f6, Cyp4v3, Cyp7a1, Cyp8b1, Cyria, Cyrib, Cystm1, Cyth3, Cyyr1, Dab1, Dab2ip, Dact2, Dag1, Dbn1, Dbndd2, Dbt, Dcaf11, Dcaf17, Dcakd, Dcdc2a, Dclk1, Dcn, Dcp1b, Dctn1, Dcxr,
Ddah2, Ddhd1, Ddhd2, Ddit4, Ddr2, Ddx52, Decr2, Degs1, Dennd2a, Dennd2d, Dennd3, Dgkq, Dhrs4, Dhtkd1, Dhx58, Dio1, Dipk2a, Disp1, Dkk2, Dkk3, Dlgap1, Dnaja1, Dnaja3, Dnajb11, Dnajc22,
Dnajc3, Dnal1, Dnase1l3, Donson, Dpep1, Dpp7, Dpt, Dpy19l3, Dpys, Dpysl2, Dram1, DSG1A, Dsg2, Dspp, Dstl1, Dtd1, Duoxa1, Dusp1, Dusp7, Dync2h1, Dync2li1, DYNLT1A, Dynlt2b, Dzip1l, Dzip3,
Ebpl, Eci1, Ecm1, Ecscr, Edem1, Edil3, Edn1, Ednrb, Eeig1, Eeig2, Efcab7, Efemp2, Efhd1, Efna5, Efnb1, Egln3, Egr2, Ehd4, Lbp, Eif2ak3, Eif2b5, Eif4e3, Eif4ebp1, Eif5a2, Elapor1,
Elf1, Elk4, Elovl2, Elovl5, Emcn, Emp1, Emp2, Emp3, Enah, Enc1, Endod1, Enpp1, Enpp2, Entpd2, Eogt, Ep400, Epb41l1, Epb41l2, Epb41l4a, Epb41l5, Epcam, Epdr1, Ephb4, Ephx1, Epn2,
Eps15, Erap1, Erg28, Eri2, Espl1, Esr1, Etfb, Etfdh, Ethe1, Etl4, Etnk2, Ets2, Eva1b, Eva1c, Evi2a, Evl, Exosc5, Exph5, Ext1, Extl1, Ezr, F11r, F2r, Faap20, Fabp1,
Fabp12, Fabp2, Fabp4, Fabp7, Fads2, Fads3, Fahd1, Fam110b, Fam13b, Fam171a1, Fam174a, Fam216a, Fam220a, Fam222b, Fam3c, Fam43a, Fam76a, Fam89a, Fam91a1, Far1, Farp1, Fat1, Fat4, Fblim1, Fbln1,
Fbn1, Fbn2, Fbxo30, Fbxo46, Fbxo6, Fbxo8, Fbxo9, Fbxw17, Fcer1g, Fech, Fer1l5, Fermt3, Fetub, Fgfr1, Fgfr2, Fgfr3, Fhl1, Fhl2, Filip1l, Fitm2, Fkbp10, Fkbp11, Fkbp4, Fkbp9, Flii,
Flna, Flot1, Flrt2, Flrt3, Flvcr2, Fmo5, Fn3k, Foxh1, Foxk2, Foxn3, Foxp1, Foxred1, Fpgs, Frmd6, Frmpd4, Frs2, Fry, Frzb, Fstl1, Ftcd, Fut4, Fxyd2, Fxyd3, Fxyd5, Fxyd6,
Fyn, Fzd2, Fzd6, G0s2, G6pc2, Gaa, Gabrp, Gadd45a, Gadd45b, Ganab, Gas5, Gas6, Gask1b, Gata6, Gatb, Gbgt1, Gca, Gcdh, Gch1, Gchfr, Gclc, Gde1, Gemin8, Get1, Gfap,
Gfm1, Ggct, Ggt1, Gipc3, Gjb1, Gjd3, Gldc, Glipr1, Glrx, Gls, Gls2, Glt8d1, Glyat, Glyctk, GM13377, GM14207, GM20498, GM9833, Gmnn, Gnai2, Gnai3, Gnat3, Gnb1, Gng12, Gng13, Gngt2,
Gnmt, Gnpda1, Gnpnat1, Golm1, Golm2, Got2, Gpam, Gpat4, Gpatch4, Gpc3, Gpcpd1, Gphn, Gpld1, Gpm6b, Gpnmb, Gpr155, Gprasp2, Gprc5b, Gprc5c, Gpt, Gpt2, Gpx2, Gpx3, Gpx7, Gpx8,
Gramd1b, Grb10, Grem1, Grem2, Gria3, Grin2c, Grip2, Grk5, Gskip, Gsta3, Gstm3, Gstm4, Gstm7, Gstp1, Gstp3, Gtf2f1, Gucy1b2, Gucy2c, Gulp1, Gusb, Gyg1, Gys2, Gzma, H19, H2al2l,
H2az1, H6pd, Hacd2, Hacd4, Hagh, Hao1, Hao2, Hdac1, Hdac11, Hdac3, Hdhd3, Hebp2, Hecw2, Heg1, Heph, Hey1, Hhip, Hivep2, Hjv, Hk1, Hmcn1, Hmgcr, Hmgcs2, Hmgn3, Hmgxb4,
Hmox1, Hnf1a, Hnf4a, Hnrnpa1, Homer3, Hook1, Hpcal1, Hprt1, Hrct1, Hs3st1, Hsd17b10, Hsd17b13, Hsd17b6, Hsdl1, Hspa4l, Hsph1, Htr7, Htra3, Hyal2, Hyal3, Hycc2, Hykk, Hyou1, Ica1, Icam1,
Icam5, Icmt, Icoslg, Id1, Id4, Ier5l, Ifi27l2a, Ifi30, Ifitm1, Ifitm2, Ifitm3, Ifngr1, Ifngr2, Ifrd1, Ift122, Ift38, Ift43, Ift74, Ift81, Igdcc4, IGF1SL2, Igf2bp3, Igf2r, Igfals, Igfbp1,
Igfbp2, Igfbp5, Igfbp7, Igsf1, Igsf6, Ihh, Ikbip, Il15, Il1a, Il1r2, Il1rap, Il2rg, Il4r, Ildr2, Impact, Ing3, Inhba, Inhbb, Inhbc, Inhbe, Inmt, Inpp1, Insig2, Ints11, Ipo8,
Iqgap1, IQSCHFP, Irag1, Irak1bp1, Irak3, Irs1, Islr, Isoc1, Isy1, Isyna1, Itga6, Itga7, Itga8, Itgav, Itgax, Itgb1, Itgb3, Itgb3bp, Itgb6, Itgbl1, Itm2c, Itpk1, Ivd, Izumo4, Jag1,
Jam2, Jpt1, Jun, Junb, Kank1, Kat2b, Katnbl1, Kazald1, Kbtbd2, Rerg, Elk3, Kcnip4, Kcnj15, Kcnk5, Kcns3, Kctd11, Kctd14, Kctd15, Kctd20, Kdelr3, Kdm5c, Kdr, Khk, Kif11, Kif23,
Kif3c, Kif7, Kifap3, Kifc2, Kifc3, Kitlg, Klf11, Klf2, Klf4, Klf5, Klf6, Klhdc8a, Klhl13, Klhl4, Kmo, Kndc1, Krt18, Krt19, Krt20, Krt7, Krt87, Kyat3, Kynu, Lactb2, Lama4,
Lama5, Lamb1, Lamb3, Lamc1, Lamc2, Lamtor2, Laptm5, Lasp1, Lat, Lats2, Lbhd2, Lcat, Ldb2, Ldhb, Ldhd, Lepr, Letm1, Lgals1, Lgals2, Lgals3, Lgals3bp, Lgmn, Lhfpl1, Lhfpl3, Lhx2,
LILRB4A, Limch1, Limd2, Lin7a, Lin9, Lmcd1, Lmna, Lmnb1, Lmo2, Lmo4, LOC100910286, LOC100910424, LOC100910792, LOC100910949, LOC100910973, LOC100911506, LOC100911719, LOC100911946, LOC100912188, LOC100912449, LOC100912469, LOC100912602, LOC100912622, LOC102546432, LOC102548205,
LOC102548267, LOC102548586, LOC102549726, LOC102550606, LOC102550824, LOC102552343, LOC102552369, LOC102554026, LOC134484068, LOC501038, LOC684841, Lonp2, Lox, Loxl1, Loxl2, Lpar1, Lpcat1, Lpl, Lrat, Lrch1, Lrfn4, Lrif1, Lrp1, Lrp3, Lrp5,
Lrrc28, Lrrc8e, Lrrfip1, Lrtm2, Lsm8, Lsp1, Ltbp1, Ltc4s, Lurap1l, Lxn, Ly96, Lypla1, Lysmd4, Lyst, Lyz2, Lztfl1, Macf1, Macrod2, Mad2l1, Mafk, Maged1, Maged2, Magi3, Magix, Maml2,
Man1a2, Manba, Map1b, Map1lc3a, Map2, Map4k1, Map4k4, Mapk9, Mapkapk3, Mapre1, Mapre3, Marcks, Mat2a, Mbd2, Mbip, Mblac1, Mboat1, Mbtps2, Mcam, Mccc1, MCHM2, Mcl1, Mcm4, Mcm6, Mcm7,
Mcpt1, Mcpt1l1, Mcrip2, Mcrs1, Mdh1, Me2, Mecp2, Med15, Med9, Mef2a, Mef2c, Megf6, Melk, Mest, Mettl23, Mex3b, Mex3c, Mex3d, Mfhas1, Mfsd1, Mgarp, Mgat4b, Mgll, Mgmt, Mgp,
Mgst2, Micall2, Mid2, Midn, Mims2, Mindy2, Mlxipl, Mmaa, Mmachc, Mmd, Mmd2, Mmgt1, Mmp11, Mmp12, Mmp15, Mmp16, Mmp19, Mmp2, Mmp23, Mnat1, Mocos, Mpeg1, Mphosph6, Mppe1, Mpst,
Mreg, Mro, Mrpl15, Mrps2, Mrps9, Ms4a7, Msi2, Msl3, Msln, Msn, Msrb1, Mt2, Mterf2, Mtfp1, Mtfr1, Mtmr11, Mtmr12, Mtmr7, Mto1, Mturn, Muc1, Muc5ac, Mup4l1, MUP8, Mvk,
Mvp, Mxra8, Myadm, Mybl1, Mycl, Mycn, Myh10, Myh7b, Myl12a, Myl12b, Myl9, Mylk, Myo1c, Myo5a, Myo6, Myo7b, Myof, Myzap, Mzt1, Nadk2, Nagk, Naglu, Nags, Nap1l1, Naprt,
Napsa, Nat8, Nat8f4, Nbea, Ncald, Ncapd2, Ncapg2, Ncdn, Nck2, Ncoa7, Ndn, Ndrg1, Ndrg2, Ndufs7, Nectin2, Nectin3, Nedd4l, Net1, Neu2, Neurl3, Nfat5, Nfatc1, Nfe2l1, Nfkb1, Nfkb2,
Nfkbia, Nherf1, Nhsl3, Niban2, Nid2, Nim1k, Ninj2, Nip7, Nipal2, Nipsnap1, Nmd3, Nme7, Nmt2, Nnmt, Nol3, Nol4l, Nol8, Nop58, Nos3, Nox4, Npat, Npc2, Npdc1, Nphp1, Npl,
Nr1d2, Nr3c1, Nras, Nrep, Nrg1, Nrtn, Nsdhl, Nsmce2, Nt5c3b, Nt5dc1, Nt5e, NUDT10, Nudt2, Nupr1, Nusap1, Nutf2, Nxpe2, Nxt2, Oaf, Obp3, Ocln, Odf2, Odf2l, Olfml2a, Olfml2b,
Olfml3, Olr1, Olr59, Orai2, Orc3, Orc6, Orm1, Ost4, Otc, Otub2, Otud1, Otulinl, Oxct1, Oxld1, P2ry12, P2ry14, Pabpc1l2a, Pabpc4, Pafah1b3, Paip2b, Pak1ip1, Pak4, Palmd, Pamr1, Papss1,
Papss2, Paqr7, Paqr8, Paqr9, Pard3, Pard6b, Parp11, Patj, Patz1, Pawr, Pbx3, Pcdh17, Pcdh18, Pcdh19, Pcgf5, Pcm1, Pcna, Pcnx4, Pcolce, Pcp4l1, Pdcl3, Pde4b, Pde6d, Pdgfa, Pdgfc,
Pdgfd, Pdgfra, Pdgfrb, Pdia4, Pdk1, Pdk2, Pdk4, Pdlim2, Pdlim3, Pdlim4, Pdlim7, Pdp1, Pdp2, Pdpn, Pdss2, Pdzk1ip1, Pea15, Pear1, Pelo, Per2, Pex11a, Pex19, Pfdn4, Pfkp, Pgap1,
Pgghg, Pgm1, Pgrmc2, Phc1, Phf14, Phf20, Phf6, Phgdh, Pik3r1, Pimreg, Pink1, Pip4p2, Pkd2, Pkdcc, Pkia, Pkig, Pklr, Pla1a, Pla2g12a, Pla2g15, Pla2g2d, Pla2g4a, Plaat3, Plau, Plaur,
Plcb1, Plcb4, Plce1, Plch2, Plec, Plekhb1, Plekhg2, Plet1, Plin2, Plin3, Plk4, Plod2, Plpp1, Plpp2, Plscr1, Plscr2, Plxdc2, Plxna2, Plxnb1, Pm20d2, Pmepa1, Pmm1, Pmp22, Pnkd, Pnn,
Podxl, Pola2, Pold4, Poldip2, Rpa2, Polr1c, Polr1d, Polr1f, Polr3g, Polrmt, Popdc2, Ppa1, Ppa2, Ppara, Ppic, Ppif, Ppl, Ppm1b, Ppm1h, Ppox, Ppp1r15a, Ppp1r1b, Ppp1r26, Ppp1r3b, Ppp1r9b,
Ppp2cb, Ppp2r1b, Ppp2r2a, Ppp2r5e, Ppp3r1, Pprc1, Ppt1, Pradc1, Prc1, PRDX2-PS2, Prepl, Prickle1, Prickle2, Prkaa1, Prkaca, Prkx, Prmt2, Prnd, Prnp, Procr, Prodh1, Prodh2, Prom1, Prr13, Prr15l,
Prr5, Prss22, Prss23, PRSS43, Prss8, Prtg, Psat1, Psen2, Psip1, Psmb10, Psmb9, PSME2B, Psmg4, Pstk, Tep1, Pter, Ptger3, Ptgfrn, Ptgis, Ptgr1, Ptgr2, Ptgs2, Ptgs2os, Pth1r, Ptk2b,
Ptk7, Ptms, Ptn, Ptp4a3, Ptpn13, Ptpn14, Ptpn18, Ptpn2, Ptprd, Ptprf, Ptprr, Ptprz1, Pvr, Pwwp3a, Pxdn, Pxmp2, Pxylp1, Pycr2, Pygb, Pygl, Pyroxd2, Qpct, Qprt, R3hdm2, Rab12,
Rab1b, Rab27a, Rab30, Rab31, Rab32, Rab40b, Racgap1, Rai14, Ralb, Ralgapa1, Ramp1, Ramp2, Ranbp10, Ranbp17, Rapgef5, Raph1, Rasa3, Rasgef1b, Rasgrp3, Rasl11b, Rassf1, Rassf6, Rbbp7, Rbbp8, Rbfa,
Rbl1, Rbms1, Rbms3, Rbpj, Rcan2, Rcbtb2, Rcc1l, Rcn1, Rcn2, Rcn3, Rcor3, Rdh10, Rdh7, Reck, Reep1, Reep5, Relb, Rell1, Reln, Rem2, Retreg1, Retsat, Rexo2, Rflnb, Rfx5,
Rgs10, Rgs2, Rhbdf1, Rhbdf2, Rhob, Rhoc, Rhof, Rida, Rin2, Rnase12, Rnasel, RNASET2A, Rnd1, Rnf11l2, Rnf122, Rnf138, Rnf141, Rnf144b, Rnf166, Rnf215, Rnf8, Robo2, Rock2, Rpl12, RPL31-PS25,
Rps24, Rps5, Rps6ka2, Rps6ka3, Rragc, Rras, Rrbp1, RT1-S3, Rtl6, Rtn1, Rtn4, Rtn4rl1, Rtn4rl2, Rtp3, Rufy3, Runx1, Rwdd3, S100a10, S100a11, S100a13, S100a14, S100a6, S100a8, S100a9, S1pr1,
S1pr2, Samd4b, Sbspon, Scamp5, Scara5, Scd, Scn10a, Scn3b, Scn7a, SCPRO2, Scrn2, Sctr, Scube1, Sdcbp, Sdf2l1, Sdhaf3, Sebox, Sec14l2, Sec16b, Sec63, Sectm1b, Sel1l, Selenbp1, Selenoh, Selenoi,
Selenom, Selenop, Selenow, Sema3c, Sema4a, Sema4g, Sema5a, Sepsecs, Serpina4, Serpina6, Serpina7, Serpinb1a, Serpinb6a, Serpinb6b, Serpinb9, Serpine2, Serpinh1, Sesn2, Sestd1, Setd4, Sez6, Sfrp1, Sfxn3, Sgcb, Sgce,
Sgf29, Sgk1, Sh3bgr, Sh3bgrl, Sh3bgrl3, Sh3bp4, Sh3bp5l, Sh3glb1, Sh3kbp1, Shank2, Shisa3, Shmt2, Shpk, Shtn1, Siah1, Siglecf, Sik2, Sin3b, Siral2, Sirpa, Skap2, Slamf9, Slc10a1, Slc12a2, Slc12a7,
Slc13a2, Slc13a4, Slc16a1, Slc16a13, Slc17a2, Slc19a2, Slc1a4, Slc1a6, Slc20a1, Slc22a1, Slc22a23, Slc22a30, Slc22a7, Slc22a8, Slc23a2, Slc23a4, Slc24a3, Slc25a13, Slc25a15, Slc25a16, Slc25a21, Slc25a24, Slc25a32, Slc25a33, Slc25a36,
Slc25a4, Slc25a44, Slc25a48, Slc26a1, Slc29a1, Slc2a5, Slc30a10, Slc31a1, Slc33a1, Slc35a3, Slc37a4, Slc38a2, Slc38a3, Slc38a4, Slc39a8, Ca1, Slc41a2, Slc43a1, Slc43a2, Slc44a1, Slc44a4, Slc45a1, Slc46a1, Slc4a1, Slc4a4,
Slc66a3, Slc6a12, Slc6a13, Slc7a1, Slc7a2, Slc7a5, Slc7a7, Slc8a1, Slco1a1, Slco2a1, Slco2b1, Slco3a1, Slfn3, Slfn9, Slit3, Smad6, Smc2, Smim22, Smim24, Smim3, Smoc1, SMS-PS, Smtnl2, Snap23, Snap29,
Snapc3, Sncb, Sncg, Snrnp25, Snrpb2, Snrpd1, Snrpf, Snx10, Snx16, Snx18, Snx2, Snx4, Snx5, Snx6, Sorbs2, Xdh, Sord, Sort1, Sox17, Sox4, Sparc, Sparcl1, Spata6, Spata7, Spats2, Spats2l,
Spcs1, Sphk1, Sphkap, Spic, Spin2b, Spin4, Spint1, Spns2, Spon1, Spp1, Spry2, Sptan1, Sqle, Srd5a1, Srd5a3, Srgn, Sri, Srp19, Srpx, Srpx2, Srxn1, Ssh3, Sspn, Ssx2ip, St14,
St3gal1, St3gal2, St6gal1, St6galnac2, St6galnac4, St8sia1, Stac3, Stap2, Stard10, Stard13, Stard5, Stat2, Stat5b, Stau2, Steap2, Stfa2l2, Sting1, Stk17b, Stk4, Stn1, Strbp, Strn, Stx11, Stx6, Stxbp1,
Sucla2, Suclg2, Sult1c2a, Sult1c3, Sult1e1, Sult2a6, Sult2b1, Sun1, Suox, Svil, Syf2, Sync, Synj2, Synpo, Synpo2, Syt11, Tacc1, Tacc2, Taf1d, Tafa2, Tagln, Tagln2, Tango2, Tap2, Tatdn3,
Tax1bp3, Tbc1d1, Tbc1d16, Tbcel, Tbl1xr1, Tbx4, Tbxas1, Tcaf1, Tcaim, Tceal1, Tceal8, Tceal9, Tcf7l2, TCPM1, Tdo2, Tdrp, Tec, Tef, Tekt1, Tenm2, Tenm3, Tent4a, Tent5c, Tex2, Tfb2m,
Tfcp2, Tfcp2l1, Tfec, Tfpi, Tfpt, Tgfb2, Tgfbi, Tgfbr1, Tgif1, Tgm1, Thbd, Them7, Thoc5, Thrb, Thrsp, Thy1, TIC1, Tie1, Tifa, Tifab, Timcc, Timm29, Timm8a1, Timmdc1, Timp1,
Timp2, Timp3, Tjp1, Tjp2, Tk1, Tkfc, Tlcd3a, Tlcd4, Tlcd5, Tle4, Tlk1, Tlnrd1, Tlr1, Tmbim7, Tmem106a, Tmem119, Tmem120a, Tmem123, Tmem132a, Tmem135, Tmem14a, Tmem150a, Tmem164, TMEM170, Tmem184c,
Tmem204, Tmem273, Tmem37, Tmem38b, Tmem43, Tmem50b, Tmem67, Tmem87b, Tmem98, Tmsb15a, Tmt1b, Tmtc1, Tmx3, Tnfaip3, Tnfaip8, Tnfrsf11b, Tnfrsf12a, Tnip2, Tnnt2, Tnpo1, Tnrc6b, Tns3, Tollip, Tom1l2, Tom1l3,
Topbp1, Tor1a, Tp53inp2, Tpbg, Tpd52, Tpd52l2, Tpm2, Tpm3, Tpm4, Tpmt, Tpr, Tpst1, Traf3, Trafd1, Trhde, Trib1, Trib2, Tril, Trim24, Trim3, Trim32, Trim35, Trim59, Trio, Trip4,
Trip6, Trmt10b, Trpc6, Trps1, Tsc22d2, Tsc22d4, Tslp, Tspan12, Tspan18, Tspan3, Tspan6, Tspan8, Tspan9, Tspo, Tssc4, Tstd3, Tsx, Ttc19, Ttc36, Ttc8, Tubb2b, Tubb5, Tubb6, Tulp3, Tusc3,
Twnk, Txlna, Txn2, Tyms, Tyro3, Tyrobp, Tyw1, U2af1, Uaca, Uap1l1, Ubash3a, Ubd, Ube2e1, Ube2k, Ube2s, Ubqln1, Ubr3, Ubtd2, Uchl1, Ugcg, Ugp2, Ugt2b1, Ugt2b34l1, Unc5cl, Unc93b1,
Urad, Uri1, Uroc1, Usp43, Usp6nl, Usp9x, Uts2b, Vamp7, Vasp, Vcl, Vegfc, Vegfd, Vezf1, Vezt, Vil1, Vim, Vipr1, Vldlr, Vom1r97, Vps37b, Vstm4, Vwa8, Vwf, Wbp4, Wdr11,
Wdtc1, Wfdc1, Wfdc21, Wipi2, Wls, Wnt2, Wnt4, Wsb1, Wtap, Wwc2, Wwc3, Xk, Xpo7, Xrn1, Yeats4, Ywhah, Ywhaq-ps1, Zbtb1, Zbtb4, Zbtb7b, Zc2hc1a, Zc3h13, Zdhhc13, Zdhhc2, Zdhhc23,
Zfand5, Zfas1, Zfp322a, Zfp329, Zfp367, Zfp36l2, Zfp451, Zfp503, Zfp580, Zfp664, Zfp703, Zfp704, ZFP750, Zfp770, Zfp955a, Zfpm2, Zfyve16, Zfyve27, Zkscan1, ZMIZ1OS1, Zmym5, ZNF462, Zpr1, Zscan26, Zscan5b,
Zswim5, Zwilch, Zwint, Zxdb, Zzz3
